Organism: Homo sapiens
Source: Enrichr library LINCS L1000 Chem Pert
Set type: genes differentially expressed after treatment with a drug or compound
Resource: https://clue.io/

Up-regulated or higher (14):
AP3S1, CAP2, CSTA, ITGA4, MFAP5, MOXD1, PENK, PPP1R3C, PYCARD, RFX5, SERPINF1, SLC11A2, TPM2, TSPAN13

Down-regulated or lower (55):
ADO AQP1 AREG ARID4B BAMBI BASP1 BTG2 CCN1 CDCA4 CEBPD CHL1 DDIT4 DNAJB1 DUSP4 DUSP5 EGR1 EGR2 EGR3 F2RL1 FOSL1 HEPH HES1 HEY1 ID3 IER3
IER5 JAG1 JUNB KLF4 MAT2A MYC NRIP1 NRN1 PCNA PFKFB3 RARRES1 RBM34 RPP38 SCGB2A2 SGK1 SIK1 SLBP SOX4 SOX9 SPEN TCIM TFAP2A TFF1 TOX3 TUBB2A
TUBB4B UBE2S WEE1 ZFP36 ZFP36L2

Set: LJP006 BT20 3H-AZD-5438-3.33
